Gene set: Highly-Motile Versus Unsorted Mda-Mb-231 GSE128313 1
Species: Homo sapiens
Database: Enrichr library RNAseq Automatic GEO Signatures Human
Study: GSE128313
Set type: genes differentially expressed between conditions of a GEO RNA-seq study

Up-regulated or higher (250):
ABCE1, ABL2, AC011330.5, ACTG1, ADO, ALYREF, ANAPC1, ANO6, AP1M2, APH1A, ARHGAP29, ATP2B1, BAG2, BAG5, BATF2, BCAT1, BIRC5, BLM, BMAL2, BTBD1, BZW1, CBX1, CCIN, CCND1, CCT2,
CD274, CDCA8, CDK17, CDV3, CEBPG, CENPO, CGAS, CHORDC1, CHST3, CKAP2L, CLDN12, CLIC4, CLSPN, CNN2, CORO1C, CSE1L, CTPS1, DAZAP1, DBF4, DCBLD2, DDAH1, DDIT3, DDX18, DDX21, DDX31,
DGKI, DNAJC7, DTX3L, E2F3, EBNA1BP2, EIF2AK4, EIF3CL, EIF3J, EIF5A, ELK3, ENOPH1, ERH, ERRFI1, F3, FANCI, FBXO30, FERMT1, FGF5, FKBP4, FKTN, FOSL1, FOXM1, FOXP1, FRMD6, G0S2,
G3BP1, GCLM, GFM1, GINS1, GJB3, GLIPR1, GLO1, GNA13, GNG12, GNL2, GPATCH4, GPHRB, GSTCD, H4C3, HERC3, HJURP, HMGA1, HMGA2, HMOX1, HSP90AA1, HTR1D, IFRD1, IFRD2, IL1RAPL1, IL24,
INPP5A, INTS9, IPO11, JPT1, JPT2, KPNA4, KPNA6, KPNB1, KRAS, KRTAP2-3, LBR, LETM2, LIMS1, LIN7C, LONRF3, LPAR1, LPXN, LYSMD3, MAK16, MARS1, MBNL1, MCFD2, MDC1, MED1, MET,
MFHAS1, MGLL, MKI67, MKRN2, MPP4, MRTO4, MT2A, MTPN, MYEOV, MYO10, NAA15, NAA50, NAV3, NCAPG, NEMP1, NEXN, NIFK, NOC3L, NQO1, NRAS, NT5E, NUCKS1, OBI1, ODC1, PA2G4,
PAK1IP1, PAK2, PAPOLA, PCDHGA10, PEA15, PFDN2, PITPNB, PLK1, PM20D2, PMEPA1, PNO1, POLE3, POLR1G, PPAT, PRKACB, PRKAR2A, PRMT3, PRNP, PRR11, PSAT1, PSMC1, PSMD13, PTPN11, PTPRB, RAB8B,
RACGAP1, RAD18, RAD23B, RALA, RALB, RANBP1, RAP2B, RBMS2, RBPJ, RCC2, RGMB, RNF115, RNF138, RP11-381O7.3, RP11-382A20.3, RPL7L1, RPL8, RUBCN, SACS, SCG5, SEC63, SEH1L, SERPINB2, SERPINE1, SFXN3,
SHCBP1, SHOC2, SKA1, SKA3, SLC1A5, SLC38A1, SLC7A11, SMC4, SOAT1, SRFBP1, SRPK1, SRPRB, SRXN1, STIP1, SYNCRIP, SZRD1, TAF13, TARS1, TBL1XR1, TIMM22, TMEM97, TNFRSF12A, TPD52L2, TPM3, TPM4,
TPP2, TPX2, TRA2B, TRIM16, TRIM16L, TUBA1C, TUBA4A, TXNRD1, UAP1, UBA6, UBE2E1, UBE2I, UBIAD1, UBR4, USP46, UTP4, VCF1, VMA21, WDR3, WDR36, WDR43, YARS1, YWHAE, ZNF146, ZNF473

Down-regulated or lower (250):
ABCG1, ACBD4, ACSF2, ACSS1, ADCK5, AGR2, AKR1B1, AL513122.2, ALDH3A1, ALDH3B1, ALDOC, ALPP, ANGPTL2, AP1G2, AQP3, AQP5, ARC, ATG16L2, ATOH8, ATP2B2, AVPI1, B3GALT4, B4GALT7, BCAS1, BCL3,
BEND3, C11orf71, C11orf86, C1R, C20orf96, C9orf152, CA12, CA2, CAPN8, CD14, CD34, CDH16, CDK10, CDK5RAP3, CDRT4, CEBPD, CFB, CH17-264B6.4, CHKB, CITED1, CLDN2, CPE, CRACR2B, CRTAM, CSF1,
CTSD, CTSF, CXCL1, CYP1B1, CYP3A5, CYP3A7, DDIT4L, DUOXA1, EDNRB, EFEMP2, EFNA1, EGLN3, ELF3, EPHX1, ETNPPL, EXOC3L4, FA2H, FAM234A, FBXO2, FCGRT, FDXR, FKBP8, FOS, FOXQ1, FPR1,
FST, FUCA1, FUT2, GAA, GALE, GALNT12, GBP2, GGT1, GPRC5C, GSN, HAS3, HEXD, HEXIM1, HLA-DMB, HOOK2, HPN, ICA1, ICAM1, ICAM5, ID1, ID2, ID3, IDO1, IFIT1, IFIT2,
IGFBP6, IGSF8, IL6, IRF7, ISG20, ISYNA1, ITGA10, KCTD18, KLC4, KLHL12, KLHL24, KLKB1, KLRC2, KLRC3, KRABD2, L3MBTL1, LAMA5, LGALS12, LGALS3BP, LNX1, LOX, LOXL4, LRRC40, MAGED1, MAGED2,
MAL, MAN2C1, MAP2K6, MAP4K2, MARCKSL1, MATCAP1, MATN2, MMP11, MMP13, MROH6, MRPS6, MT-CO1, MUC1, NAGLU, NEBL, NEURL3, NFKBIA, NFKBID, NLRX1, NNMT, NOX5, NOXA1, NR1H3, NTS, NUDT6,
OAS1, OASL, OBSL1, OMA1, ORAI3, P3H4, PAOX, PAQR8, PARP10, PDE7B, PEX10, PGF, PHOSPHO1, PI16, PIDD1, PLAAT4, PLD3, PLEKHS1, PLPP1, PPP1R3C, PTGES, PYROXD2, RAB24, RAB37, RANBP3L,
RASSF4, RGCC, RGL2, RHOT2, RNASE4, RP1-130H16.18, RP11-277P12.6, RP11-903H12.5, RSPO3, RSRP1, RTN1, S100A3, SAA2, SCARA5, SCIN, SCNN1A, SECTM1, SELPLG, SEMA3B, SEMA3F, SEPTIN4, SERPINA1, SERPINA3, SERPINA5, SERPINB1,
SERPINE2, SERPINI2, SLC1A7, SLC2A6, SLC49A3, SLC67A1, SLC7A4, SLPI, SMIM14, SNAI1, SOD2, SORBS2, SPON2, SREBF1, SSH3, SSTR2, STK25, SYT12, TBC1D8, TCEA2, TCIRG1, TCN1, TCP11L2, TFF3, TIMP3,
TM4SF18, TM7SF2, TMC6, TMEM102, TMEM129, TNF, TNFRSF14, TNFSF10, TPCN1, TPH2, TRPV2, TSPAN15, UNC93B1, VILL, VSIR, VWA1, WNT11, ZBTB3, ZC3H12A, ZNF467, ZNF558, ZNF658, ZNF775, ZNF837, ZSWIM5
